Gene set: AC-05-MR83_0.1uM
Species: Homo sapiens
Database: Harmonizome dataset NIBR DRUG-seq U2OS MoA Box Gene Expression Profiles
Description: Dose=0.1uM, (4-Amino-2-((4-(4-methylpiperazin-1-yl)phenyl)amino)thiazol-5-yl)(2,6-difluorophenyl)methanone, CDK4 Inhibitors targeting CCND3, CDK4, CCNA1, CCNB2, CCNB3 (Novartis, 9867295)
Link: https://pubchem.ncbi.nlm.nih.gov/compound/9867295
Set type: drug perturbation
Association: gene-drug perturbation associations by differential expression of gene following drug perturbation
Measurement: gene expression by RNA-seq

Increased expression (40):
PHPT1 RPLP2 RPL18A RPS27 MTLN FAU RPL28 LSM7 C19orf33 MZT2B MRPL41 RPS5 S100A2 ATOX1 LGALS1 RPS9 RPS7 MYL12B RPL32 RPL7A RPLP1 TUBG1 NDUFC2 NME1-NME2 NAA38
CRYAB RPL37A METRN AURKAIP1 PSMB4 NDUFA11 TMSB10 GUK1 POLR2I POLR2L PRMT2 SSR4 RPS15 NDUFB10 RPS19

Decreased expression (14):
- PUM1 (pumilio RNA binding family member 1)
- ACTG1 (actin gamma 1)
- HNRNPD (heterogeneous nuclear ribonucleoprotein D)
- KNSTRN (kinetochore localized astrin (SPAG5) binding protein)
- RAI1 (retinoic acid induced 1)
- CHD4 (chromodomain helicase DNA binding protein 4)
- PKM (pyruvate kinase M1/2)
- LRPAP1 (LDL receptor related protein associated protein 1)
- ATP6V0C (ATPase H+ transporting V0 subunit c)
- HNRNPAB (heterogeneous nuclear ribonucleoprotein A/B)
- SERPINH1 (serpin family H member 1)
- PRPF19 (pre-mRNA processing factor 19)
- SLC25A15 (solute carrier family 25 member 15)
- PPM1G (protein phosphatase, Mg2+/Mn2+ dependent 1G)
